HD Grade 2 Markers In Human Frontal Lobe BA4 (HG-U133B) GSE3790
Mus musculus, Enrichr library HDSigDB Mouse 2021

Study: GSE3790
Set type: gene signatures collected for Huntington's disease research
Resource: https://www.hdinhd.org/

Genes (160):
Chml, Scrn3, Lats2, Bace1, Klhl24, Vxn, Golim4, Ak4, Gjb6, Ppp4r2, Carns1, Gkap1, Gdi2, Dlg1, Anapc16, Tlcd4, Kmt2c, Jam3, Nhsl1, Npas3, Opalin, Ap2a1, Fam107b, Gtf3a, Il17rb,
Arl8b, Ptpn5, Igdcc4, Reps2, Amer2, Slc60a1, Tnrc6b, Msi2, Bmpr1b, Cbfa2t2, Zic2, Sall3, Zc3h12c, Znrf3, Ccdc117, Ndufa10, Malat1, Rnf182, Megf10, Arhgap5, Gdap1, Jazf1, Dll1, Cers6, Tgfb2,
Bdh2, Sox2, Slc16a9, Gabrg1, Akt3, Cnih4, Aqp4, Vta1, Ipo11, Ngef, Ston2, Gabra1, Rhou, Rfx4, Pde1a, Gprc5b, Slc38a2, Ino80d, Brwd1, Cybrd1, Kcnq5, Ankrd29, Rassf8, Nfia, Itgb8,
Mgst1, Kcnip4, Susd4, Ndrg3, Cab39, Tollip, Glis3, Smad1, Gpcpd1, Maml2, Tead1, Uhrf1, Dock9, Arhgef26, Lmbr1, Bpnt2, Egr1, Fdft1, Rxfp1, Bbx, Yap1, Slc16a6, Asph, Ensa, Slc25a18,
Grin2a, Clip3, Scn8a, Gpr155, Nap1l5, Sytl4, Clec2l, Sos1, Cbln4, Kdsr, Ppp2ca, Kdm1b, Pax6, Lmo4, Dnajc18, Mir100hg, Zbtb20, Rhobtb3, Fkbp5, Trappc11, Gsk3b, Ndfip2, Pdk4, Acss3, Slc25a40,
Sash1, Mkks, P2ry12, Lcor, Lrp2, Scoc, Camta1, Ociad1, Smad5, Slc44a1, Ube2ql1, Gfm2, Slc25a16, Slc14a1, Gna13, Dis3l2, Pm20d2, Scn4b, Erbin, Fbxl16, Ppm1k, Tgfbr3, Rftn2, Cdc50a, Dtna,
Actb, Vps35, Slc18b1, Chpt1, Lix1, Diras1, Ndfip1, Slc7a2, B3gat2, Lifr
